Organism: Homo sapiens
Source: Enrichr library RNAseq Automatic GEO Signatures Human
Set type: genes differentially expressed between conditions of a GEO RNA-seq study

Up-regulated or higher (250):
CDC42EP5, CDO1, ACTL6B, PPP1R1A, HECW1, ELAVL3, C1QTNF5, PAGE4, GDAP1L1, TNFRSF11B, COL19A1, NDUFS7, TENT5B, ATP6V0B, DLL3, FBXW5, SLC28A2, CST3, PTP4A3, MRPL41, ADGRB1, GRM4, STMN3, GPC2, FBXL16,
HAPLN1, NUBP2, LHFPL1, AC104131.1, CNTNAP3, FOXQ1, RP11-80H5.5, PABPC4L, LRP1B, SUSD2, SLC4A5, NHLH2, KAZALD1, LRP3, MYT1, ELAVL4, HNF4A, TENT5C, COL4A6, STMN2, GSTO1, RAC2, COL4A5, ODAM, BAD,
TRABD, ARMCX7P, NHLH1, ATP5F1D, GDA, ISLR, RUNDC3A, NPDC1, TMEM145, UNC13A, MAPK8IP1, EVX1, TMEM74B, SCG3, MAGEH1, NDUFS8, GUK1, KLHL4, BAMBI, FOXA2, SHOX2, RP11-307N16.6, RBM47, GASK1A, DISP3,
BLVRB, MMP24, MSC, PPP1R14A, APOA2, MNX1, TMEM59L, SST, FBLL1, MVD, LPAR3, HES4, OTOL1, IGSF10, CDX2, PITX1, STK39, NBDY, INPP5F, DCX, RPRM, ENTREP2, STK11, CLEC11A, RTN1,
PPFIA3, CXCL13, ADCYAP1, GATA4, TPGS1, ACSM1, RIPPLY3, CPNE9, GATA2, APOB, PLAC9, GIPR, HES6, PITX2, CST2, PCDH10, MICAL1, LIPC, HOXB5, PLEKHA5, HABP2, PRKG2, HMGB3, CHGA, SSR4,
CNKSR3, HSPA12A, SCRG1, LINGO1, PRSS2, ECEL1, WDR72, ABCG1, TSPAN15, RPS19BP1, PRMT8, NTNG1, MTCL3, WI2-1896O14.1, MGAT5B, ITLN2, IGFBP4, CNTN3, APOA1, FOXA1, RIMS3, RP11-359E7.3, APLNR, CACNA1E, SMPD3,
MANEAL, ERVV-2, GAL3ST1, TJP3, MRPS26, CD99L2, MADCAM1, KCNH6, CHGB, BMP2, THY1, GRM8, SERPINE2, MX2, PCDHB12, PHYHIP, HEY2, RUNX1T1, DOHH, TUBB3, CACNG7, NDUFB11, THOC3, FRMD3, BRSK2,
HID1, PPDPF, ST8SIA3, SYP, FAM131A, HTR3A, SYT13, KCNIP2, C1orf122, THSD7B, CYP4X1, ABHD17A, ZNF385B, H1-10, SYCE1L, C11orf96, CACNA1B, AP3B2, TFE3, PIRT, CDC34, HMGCLL1, MPG, MAGIX, NXF2B,
BBC3, METRNL, OTUD7A, RFX6, HOXB2, C1orf115, HHATL, TLCD3B, TRAPPC5, BMP5, LMX1A, C1QTNF4, AFP, CARMIL3, TSPO, ONECUT2, LLNLF-176F2.1, DDT, KCNH2, SEZ6L2, CDK5R2, TECRL, SNCG, SPMIP5, ROBO3,
SELENOP, BEX5, FAM110A, LRFN1, YIF1B, BST1, ONECUT1, WFDC2, MSX1, HOXB3, ARSL, A1BG, RABAC1, LPA, CST1, TAGLN3, GNG2, RAB24, IHH, SOX17, REXO1, SLC13A3, NFASC, SLC13A4, ZNF204P

Down-regulated or lower (250):
ABCB1, ABCB11, ABCC4, AC026348.1, AC060834.2, ACTA2, ACTC1, ADAM28, ADAMTS18, ADRB1, AHR, AL031664.1, ALDH1A1, ALDH1A3, AMIGO2, ANKRD1, ANKRD40, ANXA1, APBA1, APCDD1L, ARHGAP24, ARK2C, ARL4A, ASIP, ATP6V1B1,
BACH2, BHLHE40, BHMT, BMERB1, BMPR1B, BRINP1, BZW1P2, C1orf105, C1orf21, C2CD2, CABLES1, CALD1, CCDC152, CCKBR, CCL2, CDH20, CEMIP2, CHCHD2, CHST9, CLCF1, CLDN1, CLEC18C, CLEC19A, CLRN1, CLVS1,
CNTN5, COL4A1, COL4A2, COLGALT2, CPAMD8, CRABP1, CRB1, CRIM1, CRYAA, CRYAB, CRYBB3, CRYZ, CSPG5, CTNNA2, CYP1B1, CYS1, CYTIP, DAB1, DAPL1, DBX2, DCBLD2, DCHS2, DENND3, DENND4A, DIO3,
DIPK1C, DKK1, DNAJC1, DNAJC22, EFHD2, EFNA5, ELK3, ELOVL2, EMILIN3, EPHA3, ESRRG, F2RL2, FAM199X, FAM222A, FAP, FBXO32, FGF9, FGFRL1, FIBCD1, FLRT3, FOXE3, FOXP1, FOXP2, FZD5, GABRG3,
GGA2, GNG10, GPD1, GRB10, GRIA4, GRM5, GYG1, HIF1A, HMGA2, HMX1, HOMER2, HRH1, HSD17B2, IAH1, IKZF3, ITGAV, KCNIP4, KCNJ13, KCNJ3, KCNJ5, KCNK2, KIAA1217, KLF3, KMO, LAMP5,
LDLRAD4, LGR4, LGR5, LHFPL6, LHX9, LMO1, LRP2, LTBP2, LYN, MAB21L1, MAB21L2, MAFA, MAN1A1, MDFIC, MEIS1, MYLK, NBEA, NBL1, NCAM2, NCF2, NECTIN3, NGEF, NGRN, NIBAN1, NIN,
NKAIN4, NOS2, NPAS4, NR0B1, NRIP1, OPCML, OR7E28P, P3H2, PAPPA2, PARD3B, PAX2, PCDH17, PCDH19, PCDH7, PCDH9, PDE6B, PEX5L, PFKFB3, PGM5, PITPNA, PITX3, PKDCC, PLCH1, PLEKHG4B, PREX2,
PUS7, PYURF, QPCT, RAB31, RALYL, RASGRF2, RAX, RELN, RGS20, RHEX, RHOBTB1, RNF180, RORB, RP11-96L14.7, S1PR3, SALL1, SALL2, SEMA3A, SEMA5A, SFRP2, SHISA2, SIX3, SIX6, SLC25A1P5, SLC2A1,
SLC34A2, SLC7A8, SMCO3, SNCA, SORCS1, SOX3, SPHK1, SPOCK1, STOX1, STRIP2, SUCO, SYNDIG1, SYNPR, TBX2, TBX5, TCIM, TGFB2, TIAM1, TKTL1, TMEM132B, TMEM169, TMEM38B, TMEM47, TOX, TRDMT1,
TSPAN5, TYW3, USP43, VAV3, VAX2, VSTM5, VSX2, ZBTB38, ZHX1, ZNF229, ZNF248, ZNF354C, ZNF471, ZNF528, ZNF536, ZNF542P, ZNF572, ZNF582, ZNF583, ZNF608, ZNF667, ZNF726, ZNF736, ZNG1F, ZSWIM5

Gene set: H9 Pax6 Ko Pax6D GSE128140 2
Study: GSE128140
